# CPC006 MCF7 24H-BRD-K64642496-40.0

Organism: Homo sapiens
Source: Enrichr library LINCS L1000 Chem Pert
Set type: genes differentially expressed after treatment with a drug or compound
Resource: https://clue.io/

Up-regulated or higher (185):
DNAH9, ALDOB, AMACR, SLC27A3, SPAG7, UBQLN2, GAL3ST1, ASMTL, CDC42EP4, HNF4G, RERE, STXBP2, ITCH, IL16, TMEM132A, EDAR, BHLHE40, EPN2, ADCYAP1, SHB, SYNGR3, PNP, CD40, APBB2, C2orf68,
GLRX, PWP1, ABCA1, ARID5B, CDC14A, SNCA, DCAF10, REEP5, IGF2BP2, CFAP68, HCRT, LAP3, DUSP22, TBC1D1, ANGPTL8, TAF1A, ALG12, DNMT3L, TMEM230, STX1A, EI24, PMM2, DCLK2, GAPDH, MAB21L2,
APEH, AMDHD2, MAIP1, ARID4B, ELP3, ESR1, DTL, DAZAP2, PROS1, KRT5, INHBE, HLA-DRA, IGF1R, FAIM, COMMD8, APMAP, GRID2, AKR7A2, RNF34, USP14, PCM1, ERLIN1, CPD, ARL5A, CFH,
FERRY3, COL4A6, DCTD, DDX6, ANP32A, CDC14B, CCL25, HTR3A, IRS4, ARL2BP, CYLD, SLC25A13, HDAC1, GREM2, ADAM11, CPA4, HCRTR2, HSD17B11, FBXO9, FAM50A, DICER1, CEP76, ADH5, PTK2B, TRIM13,
PYGL, INVS, UBE2C, ENPP1, EMX1, FBXL12, DDX18, FRY, CDHR1, ADCY2, CAV2, DRD2, FAM13B, COL8A2, TAF4, FGD1, C11ORF48, KANSL1L, MAP2K5, COL13A1, TEAD3, CEP104, COL4A3, CTSB, PAX4,
APOE, ARIH2, GNL3L, C2CD2L, PACSIN3, ARID5A, HSF1, PRKAG2, RPA2, CXXC1, ITGAE, KAZALD1, JUN, CDH3, ALMS1, HEMK1, DNAH6, SGF29, ZWINT, ADSL, ASRGL1, BIRC3, SMC1A, ANKRD17, CTRB2,
FOXM1, PPARG, ACADL, FOXC2, MVB12B, ABHD2, AQP7, PLCE1, CYP2W1, GPHN, DPM2, DYNC2LI1, C5, CBLL1, CD209, MAP2K3, CNTN1, CSF3R, CSPG5, ACTG1, CCR9, CNTN2, IL12A, CYP2J2, DNAJB4,
CALM1, ARID4A, BTF3P11, ALDH7A1, TRAPPC3, LMO4, IL6ST, DAPK1, AOX1, TMEM106C

Down-regulated or lower (236):
AAK1, ABHD2, ACOT13, ACOX1, ACTA1, ACTB, ACTR3, ADAM3A, ADAM5, ADAM8, ADCY1, ADGRA2, ADGRE3, ADH5, ADRB2, ADSS2, AKR1C1, ALAD, ALDH9A1, ALDOA, ALOX12, ALOX12B, ALOX5, AMBRA1, AMD1,
AMH, ANKHD1, ANKRA2, ANKRD12, ANKRD13C-DT, ANO10, ANXA2, ANXA3, AP1M2, APAF1, APBB2, APOC4, APOOL, APP, APPBP2, ARHGAP26, ARHGAP28, ARL1, ASB8, ASGR1, ASGR2, ASNS, ATP6V0A1, ATP6V1D, ATP8B4,
ATP9A, ATRX, ATXN2L, ATXN7L1, AXIN1, BABAM2, BACH1, BBLN, BBS9, BCAR3, BCAT1, BCL2, BCL2L1, BCL6, BFSP2, BSCL2, C8A, CA12, CACNG1, CACNG2, CADM4, CALR, CAPN9, CAPNS1, CAPRIN1,
CASK, CASP10, CCL8, CCNB1, CCT5, CD164, CD2BP2, CD6, CD86, CDC16, CDH18, CDHR5, CDK16, CDK2, CDKL5, CENPA, CES3, CHI3L1, CIAPIN1, CLEC1B, CLSTN1, CLTC, CMA1, CMKLR1, CNOT2,
CNOT4, CNTLN, COL18A1, COL4A6, COL5A1, COPB2, COX5B, COX6A1, CPNE3, CR2, CREBL2, CRYBB1, CTNNA1, CUL3, CYP1A1, CYP21A2, CYP2C9, DBN1, DCAF16, DCAKD, DDOST, DDR1, DDX5, DEGS1, DFFB,
DKC1, DLX4, DNAAF1, DNAJC1, DNAJC9, DPAGT1, DPY19L1, DTX2, DUSP3, DUSP7, DYNC1H1, DYNLL1, DYRK1B, EED, EGFL6, EGFR, EIF5A2, EPHA3, EXOC2, FBXO11, FBXW4P1, FGF18, FGFR4, FH, FLAD1,
FLJ11292, FOLH1, FRAT2, FUBP1, FUT2, FXYD3, G6PC2, GABPB1, GAS7, GDF2, GMIP, GML, GNAS, GNB3, GPR161, GPR88, GPX7, GUCA2B, GUCY1A2, GUK1, H2AC4, H2AC6, H2AC8, HDLBP, HLA-DMA,
HLA-DRB6, HNRNPC, HPCA, IARS2, IKBKE, IL1B, IL1R1, JMJD6, KEAP1, KIF14, KIFBP, KPLCE, KRTAP9-9, KSR1, LAGE3, LAMA3, LINC01565, MAP4K4, MAPK9, MBTPS1, MINDY1, MOG, MYL9, NALF2, NENF,
NPY, NRTN, P2RY13, PAFAH1B3, PEX11A, PHGDH, PKIG, PLEKHJ1, PPIB, PRUNE1, PTK2, PTPRC, QKI, RAB27A, RABGAP1L, RETREG2, RNMT, RSRP1, SACK1E, SATB1, SRC, SRPK1, SRPRB, ST3GAL5, STAT5B,
TEDC2, TGFBR2, TIMM17B, TOR1A, TRAM2, TRAPPC6A, TSPAN3, USP7, WASF3, ZC2HC1C, ZDHHC6
